Gene list: CRCGN017_MCF10A.WT.HP_24H:P02
Species: Homo sapiens
Database: Harmonizome dataset Carcinogenome Chemical Perturbation Carcinogenicity Signatures
Description: 2-naphthylamine 34.22 um perturbation at 24 h in MCF10A.WT.HP (Carcinogenome)
Set type: small molecule perturbation
Association: gene-small molecule perturbation associations by differential expression of gene following small molecule perturbation
Measurement: gene expression by L1000 assay

Increased expression (18):
- SNAP25 (synaptosome associated protein 25)
- PPARG (peroxisome proliferator activated receptor gamma)
- SLC1A4 (solute carrier family 1 member 4)
- STK10 (serine/threonine kinase 10)
- ACAA1 (acetyl-CoA acyltransferase 1)
- FIS1 (fission, mitochondrial 1)
- CNRIP1 (cannabinoid receptor interacting protein 1)
- MAP7 (microtubule associated protein 7)
- TOB1 (transducer of ERBB2, 1)
- IKBKE (inhibitor of nuclear factor kappa B kinase subunit epsilon)
- RRS1 (regulator of ribosome synthesis 1)
- TCF12 (transcription factor 12)
- COPS5 (COP9 signalosome subunit 5)
- SERTAD2 (SERTA domain containing 2)
- GTF2H5 (general transcription factor IIH subunit 5)
- CRYM (crystallin mu)
- ZCCHC2 (zinc finger CCHC-type containing 2)
- DYNC1LI2 (dynein cytoplasmic 1 light intermediate chain 2)

Decreased expression (30):
- CAB39 (calcium binding protein 39)
- CDC25B (cell division cycle 25B)
- PGAM4 (phosphoglycerate mutase family member 4)
- LDHD (lactate dehydrogenase D)
- GOLT1B (golgi transport 1B)
- TUBB6 (tubulin beta 6 class V)
- S100A8 (S100 calcium binding protein A8)
- KIF20A (kinesin family member 20A)
- CLTB (clathrin light chain B)
- MAPKAPK3 (MAPK activated protein kinase 3)
- PPIC (peptidylprolyl isomerase C)
- FKBP1C (FKBP prolyl isomerase family member 1C)
- KRT14 (keratin 14)
- THAP11 (THAP domain containing 11)
- SCYL3 (SCY1 like pseudokinase 3)
- C1QBP (complement C1q binding protein)
- NDUFA9 (NADH:ubiquinone oxidoreductase subunit A9)
- ARID4B (AT-rich interaction domain 4B)
- RAI14 (retinoic acid induced 14)
- ERBB2 (erb-b2 receptor tyrosine kinase 2)
- MDFIC (MyoD family inhibitor domain containing)
- PFN1 (profilin 1)
- PGK1 (phosphoglycerate kinase 1)
- BCAP29 (B cell receptor associated protein 29)
- ILK (integrin linked kinase)
- NGRN (neugrin, neurite outgrowth associated)
- RNF208 (ring finger protein 208)
- COQ8A (coenzyme Q8A)
- NCAPD2 (non-SMC condensin I complex subunit D2)
- DNASE1 (deoxyribonuclease 1)
